Gene set: Tacrine
Species: Homo sapiens
Database: Enrichr library Proteomics Drug Atlas 2023
Set type: proteins whose abundance changes after treatment with a compound
Resource: https://www.nature.com/articles/s41587-022-01539-0

Up-regulated or higher (147):
- AAGAB (alpha and gamma adaptin binding protein)
- ABCA3 (ATP binding cassette subfamily A member 3)
- ADGRF1 (adhesion G protein-coupled receptor F1)
- ALG12 (ALG12 alpha-1,6-mannosyltransferase)
- ALG3 (ALG3 alpha-1,3- mannosyltransferase)
- ALPK3 (alpha kinase 3)
- AMD1 (adenosylmethionine decarboxylase 1)
- ANKRD39 (ankyrin repeat domain 39)
- ANLN (anillin, actin binding protein)
- ASPM (assembly factor for spindle microtubules)
- AZGP1 (alpha-2-glycoprotein 1, zinc-binding)
- AZI2 (5-azacytidine induced 2)
- BAIAP2 (BAR/IMD domain containing adaptor protein 2)
- BIRC5 (baculoviral IAP repeat containing 5)
- BMP4 (bone morphogenetic protein 4)
- BRSK2 (BR serine/threonine kinase 2)
- BUB1 (BUB1 mitotic checkpoint serine/threonine kinase)
- C2CD2L (C2CD2 like)
- CCDC112 (coiled-coil domain containing 112)
- CCDC82 (coiled-coil domain containing 82)
- CCNB1 (cyclin B1)
- CCND1 (cyclin D1)
- CCNDBP1 (cyclin D1 binding protein 1)
- CCNF (cyclin F)
- CDC20 (cell division cycle 20)
- CDC6 (cell division cycle 6)
- CDCA4 (cell division cycle associated 4)
- CENPE (centromere protein E)
- CEP290 (centrosomal protein 290)
- CEP63 (centrosomal protein 63)
- CFAP97 (cilia and flagella associated protein 97)
- CHAC1 (ChaC glutathione specific gamma-glutamylcyclotransferase 1)
- CNBP (CCHC-type zinc finger nucleic acid binding protein)
- CRAMP1 (cramped chromatin regulator 1)
- CTNNAL1 (catenin alpha like 1)
- CYP1A1 (cytochrome P450 family 1 subfamily A member 1)
- DEAF1 (DEAF1 transcription factor)
- DEDD (death effector domain containing)
- DEPDC1B (DEP domain containing 1B)
- DNAH9 (dynein axonemal heavy chain 9)
- DNPH1 (2'-deoxynucleoside 5'-phosphate N-hydrolase 1)
- DSE (dermatan sulfate epimerase)
- DUSP7 (dual specificity phosphatase 7)
- ENO1 (enolase 1)
- ERVMER34-1 (endogenous retrovirus group MER34 member 1, envelope)
- EXPH5 (exophilin 5)
- F3 (coagulation factor III, tissue factor)
- FAM171A1 (family with sequence similarity 171 member A1)
- FASTK (Fas activated serine/threonine kinase)
- FOSL1 (FOS like 1, AP-1 transcription factor subunit)
- FOXM1 (forkhead box M1)
- GAS2L3 (growth arrest specific 2 like 3)
- GIGYF1 (GRB10 interacting GYF protein 1)
- GJB3 (gap junction protein beta 3)
- GPATCH3 (G-patch domain containing 3)
- GUCD1 (guanylyl cyclase domain containing 1)
- HERC6 (HECT and RLD domain containing E3 ubiquitin protein ligase family member 6)
- HIVEP1 (HIVEP zinc finger 1)
- HLA-F (major histocompatibility complex, class I, F)
- HYLS1 (HYLS1 centriolar and ciliogenesis associated)
- IL6ST (interleukin 6 cytokine family signal transducer)
- ITGB1BP1 (integrin subunit beta 1 binding protein 1)
- ITPRIPL1 (ITPRIP like 1)
- JPH1 (junctophilin 1)
- KIF1B (kinesin family member 1B)
- KIFC3 (kinesin family member C3)
- KLHL21 (kelch like family member 21)
- KMT2B (lysine methyltransferase 2B)
- KMT2E (lysine methyltransferase 2E (inactive))
- LINGO1 (leucine rich repeat and Ig domain containing 1)
- LIPT1 (lipoyltransferase 1)
- LRFN1 (leucine rich repeat and fibronectin type III domain containing 1)
- MACC1 (MET transcriptional regulator MACC1)
- MCF2L (MCF.2 cell line derived transforming sequence like)
- MCOLN1 (mucolipin TRP cation channel 1)
- METAP1D (methionyl aminopeptidase type 1D, mitochondrial)
- METTL6 (methyltransferase 6, tRNA N3-cytidine)
- MID1IP1 (MID1 interacting protein 1)
- MSLN (mesothelin)
- MTFR2 (mitochondrial fission regulator 2)
- MTRR (5-methyltetrahydrofolate-homocysteine methyltransferase reductase)
- MTSS2 (MTSS I-BAR domain containing 2)
- MYC (MYC proto-oncogene, bHLH transcription factor)
- MYH7 (myosin heavy chain 7)
- NFYB (nuclear transcription factor Y subunit beta)
- NLRP1 (NLR family pyrin domain containing 1)
- NPRL3 (NPR3 like, GATOR1 complex subunit)
- ODC1 (ornithine decarboxylase 1)
- OSER1 (oxidative stress responsive serine rich 1)
- PACRGL (parkin coregulated like)
- PDP2 (pyruvate dehydrogenase phosphatase catalytic subunit 2)
- PDRG1 (p53 and DNA damage regulated 1)
- PHF20 (PHD finger protein 20)
- PKMYT1 (protein kinase, membrane associated tyrosine/threonine 1)
- PLEKHB2 (pleckstrin homology domain containing B2)
- PLK1 (polo like kinase 1)
- PRC1 (protein regulator of cytokinesis 1)
- PSRC1 (proline and serine rich coiled-coil 1)
- PUS10 (pseudouridine synthase 10)
- RAD51 (RAD51 recombinase)
- RAPGEF5 (Rap guanine nucleotide exchange factor 5)
- RCHY1 (ring finger and CHY zinc finger domain containing 1)
- RGN (regucalcin)
- RIPK4 (receptor interacting serine/threonine kinase 4)
- RMI2 (RecQ mediated genome instability 2)
- RNF166 (ring finger protein 166)
- RNF8 (ring finger protein 8)
- RPUSD1 (RNA pseudouridine synthase domain containing 1)
- RRM2 (ribonucleotide reductase regulatory subunit M2)
- SEMA4D (semaphorin 4D)
- SEMA7A (semaphorin 7A (JohnMiltonHagen blood group))
- SERF2 (small EDRK-rich factor 2)
- SESN1 (sestrin 1)
- SETMAR (SET and mariner transposase domain methyltransferase)
- SH2D5 (SH2 domain containing 5)
- SIVA1 (SIVA1 apoptosis inducing factor)
- SLC41A1 (solute carrier family 41 member 1)
- SLC7A6OS (solute carrier family 7 member 6 opposite strand)
- SNRK (SNF related kinase)
- SNX17 (sorting nexin 17)
- SOX7 (SRY-box transcription factor 7)
- SP110 (SP110 nuclear body protein)
- SPOPL (speckle type BTB/POZ protein like)
- ST3GAL4 (ST3 beta-galactoside alpha-2,3-sialyltransferase 4)
- SYN2 (synapsin II)
- SYTL3 (synaptotagmin like 3)
- TEDC2 (tubulin epsilon and delta complex 2)
- TGFB1I1 (transforming growth factor beta 1 induced transcript 1)
- TM2D3 (TM2 domain containing 3)
- TMCC1 (transmembrane and coiled-coil domain family 1)
- TNFRSF12A (TNF receptor superfamily member 12A)
- TNFRSF21 (TNF receptor superfamily member 21)
- TNS4 (tensin 4)
- TPM2 (tropomyosin 2)
- TRIM37 (tripartite motif containing 37)
- UBE2C (ubiquitin conjugating enzyme E2 C)
- UBN1 (ubinuclein 1)
- UNC13D (unc-13 homolog D)
- VIM (vimentin)
- VMA21 (vacuolar ATPase assembly factor VMA21)
- WNT10B (Wnt family member 10B)
- WNT16 (Wnt family member 16)
- ZFAND2A (zinc finger AN1-type containing 2A)
- ZGRF1 (zinc finger GRF-type containing 1)
- ZNF354B (zinc finger protein 354B)
- ZRANB1 (zinc finger RANBP2-type containing 1)
- ZUP1 (zinc finger containing ubiquitin peptidase 1)

Down-regulated or lower (144):
- DNAJC6 (DnaJ heat shock protein family (Hsp40) member C6)
- MAP2 (microtubule associated protein 2)
- ANO8 (anoctamin 8)
- NIPA1 (NIPA magnesium transporter 1)
- TEC (tec protein tyrosine kinase)
- RABAC1 (Rab acceptor 1)
- SCARA3 (scavenger receptor class A member 3)
- RBL2 (RB transcriptional corepressor like 2)
- ABCA7 (ATP binding cassette subfamily A member 7)
- CLGN (calmegin)
- CUX1 (cut like homeobox 1)
- GPRASP2 (G protein-coupled receptor associated sorting protein 2)
- CCDC66 (coiled-coil domain containing 66)
- TTN (titin)
- PPARD (peroxisome proliferator activated receptor delta)
- ENPP4 (ectonucleotide pyrophosphatase/phosphodiesterase 4)
- PSMB10 (proteasome 20S subunit beta 10)
- DST (dystonin)
- TBC1D17 (TBC1 domain family member 17)
- DBNL (drebrin like)
- NMI (N-myc and STAT interactor)
- HBA1 (hemoglobin subunit alpha 1)
- PTMS (parathymosin)
- TXNRD3 (thioredoxin reductase 3)
- RBKS (ribokinase)
- CERS4 (ceramide synthase 4)
- MMP14 (matrix metallopeptidase 14)
- KCTD18 (potassium channel tetramerization domain containing 18)
- FIG4 (FIG4 phosphoinositide 5-phosphatase)
- TMC4 (transmembrane channel like 4)
- PDIA4 (protein disulfide isomerase family A member 4)
- PLXNA3 (plexin A3)
- ZNF672 (zinc finger protein 672)
- TEX15 (testis expressed 15, meiosis and synapsis associated)
- WWOX (WW domain containing oxidoreductase)
- ACE (angiotensin I converting enzyme)
- FN1 (fibronectin 1)
- METTL26 (methyltransferase like 26)
- IQCE (IQ motif containing E)
- ABHD3 (abhydrolase domain containing 3, phospholipase)
- ABHD13 (abhydrolase domain containing 13)
- ACSS2 (acyl-CoA synthetase short chain family member 2)
- CMTM4 (CKLF like MARVEL transmembrane domain containing 4)
- ADGRL1 (adhesion G protein-coupled receptor L1)
- GDPD1 (glycerophosphodiester phosphodiesterase domain containing 1)
- AASS (aminoadipate-semialdehyde synthase)
- TJP3 (tight junction protein 3)
- SH3TC2 (SH3 domain and tetratricopeptide repeats 2)
- RRP12 (ribosomal RNA processing 12 homolog)
- SLC66A2 (solute carrier family 66 member 2)
- HMGB2 (high mobility group box 2)
- TMSB10 (thymosin beta 10)
- AMPD1 (adenosine monophosphate deaminase 1)
- IGFBP5 (insulin like growth factor binding protein 5)
- ZNF446 (zinc finger protein 446)
- AAMDC (adipogenesis associated Mth938 domain containing)
- ATP9B (ATPase phospholipid transporting 9B)
- TSTD1 (thiosulfate sulfurtransferase like domain containing 1)
- FBXL8 (F-box and leucine rich repeat protein 8)
- SLC25A39 (solute carrier family 25 member 39)
- SQOR (sulfide quinone oxidoreductase)
- GALNT12 (polypeptide N-acetylgalactosaminyltransferase 12)
- ADIRF (adipogenesis regulatory factor)
- NFKBIA (NFKB inhibitor alpha)
- NUDT14 (nudix hydrolase 14)
- PCDH1 (protocadherin 1)
- MT1F (metallothionein 1F)
- H1-0 (H1.0 linker histone)
- AHI1 (Abelson helper integration site 1)
- ARSD (arylsulfatase D)
- GDF15 (growth differentiation factor 15)
- RNF185 (ring finger protein 185)
- FAAH (fatty acid amide hydrolase)
- ELMO3 (engulfment and cell motility 3)
- PYGM (glycogen phosphorylase, muscle associated)
- ZRSR2 (zinc finger CCCH-type, RNA binding motif and serine/arginine rich 2)
- GRN (granulin precursor)
- PNPO (pyridoxamine 5'-phosphate oxidase)
- PBXIP1 (PBX homeobox interacting protein 1)
- CCDC158 (coiled-coil domain containing 158)
- PLOD2 (procollagen-lysine,2-oxoglutarate 5-dioxygenase 2)
- XTBD1 (XRN2 binding domain containing 1)
- CDKN1B (cyclin dependent kinase inhibitor 1B)
- SCNN1A (sodium channel epithelial 1 subunit alpha)
- NOL3 (nucleolar protein 3)
- ITFG1 (integrin alpha FG-GAP repeat containing 1)
- MROH6 (maestro heat like repeat family member 6)
- CACNA2D2 (calcium voltage-gated channel auxiliary subunit alpha2delta 2)
- MXRA7 (matrix remodeling associated 7)
- NEO1 (neogenin 1)
- ZBTB49 (zinc finger and BTB domain containing 49)
- SEMA3B (semaphorin 3B)
- POLR2M (RNA polymerase II subunit M)
- ANKH (ANKH inorganic pyrophosphate transport regulator)
- IFIT1 (interferon induced protein with tetratricopeptide repeats 1)
- NENF (neudesin neurotrophic factor)
- E2F8 (E2F transcription factor 8)
- SEC61A1 (SEC61 translocon subunit alpha 1)
- SCARB2 (scavenger receptor class B member 2)
- DOLPP1 (dolichyldiphosphatase 1)
- MTUS2 (microtubule associated scaffold protein 2)
- NEB (nebulin)
- TPPP (tubulin polymerization promoting protein)
- PTGS1 (prostaglandin-endoperoxide synthase 1)
- SYTL1 (synaptotagmin like 1)
- S100A6 (S100 calcium binding protein A6)
- SIRAL1 (SIR2 antiphage like 1)
- PDCD4 (programmed cell death 4)
- VDR (vitamin D receptor)
- DBI (diazepam binding inhibitor, acyl-CoA binding protein)
- PLA2G6 (phospholipase A2 group VI)
- MYOM3 (myomesin 3)
- PLEKHA7 (pleckstrin homology domain containing A7)
- SERPING1 (serpin family G member 1)
- TTLL4 (tubulin tyrosine ligase like 4)
- ATP6V0A1 (ATPase H+ transporting V0 subunit a1)
- APOE (apolipoprotein E)
- DEPTOR (DEP domain containing MTOR interacting protein)
- NEBL (nebulette)
- PGPEP1 (pyroglutamyl-peptidase I)
- TMEM64 (transmembrane protein 64)
- MLXIPL (MLX interacting protein like)
- CYBA (cytochrome b-245 alpha chain)
- ELK1 (ETS transcription factor ELK1)
- CD63 (CD63 molecule)
- PMF1 (polyamine modulated factor 1)
- IER5L (immediate early response 5 like)
- RAB40C (RAB40C, member RAS oncogene family)
- VWA5B2 (von Willebrand factor A domain containing 5B2)
- STMN2 (stathmin 2)
- DNLZ (DNL-type zinc finger)
- CGNL1 (cingulin like 1)
- JAG1 (jagged canonical Notch ligand 1)
- CARD8 (caspase recruitment domain family member 8)
- DDIT4 (DNA damage inducible transcript 4)
- PRSS8 (serine protease 8)
- ACVR2A (activin A receptor type 2A)
- THBS1 (thrombospondin 1)
- F8 (coagulation factor VIII)
- MOSPD3 (motile sperm domain containing 3)
- ALDH1A1 (aldehyde dehydrogenase 1 family member A1)
- SLC25A28 (solute carrier family 25 member 28)
- BBS2 (Bardet-Biedl syndrome 2)
- SLC6A8 (solute carrier family 6 member 8)
